Organism: Homo sapiens
Source: Harmonizome dataset LINCS L1000 CMAP Chemical Perturbation Consensus Signatures
Set type: small molecule perturbation
Association: gene-small molecule associations by differential expression of gene following small molecule perturbation
Measurement: gene expression by L1000 assay

Increased expression (184):
HTN1, PHAF1, IER3, MYC, KDM4B, TBC1D8B, OPRPN, HTN3, CACNA1D, SGCE, ACKR2, ASTN2, MORC4, MUC7, GSDME, PNMT, ADAM17, MSN, PGRMC1, NFKB1, FXYD2, PLAT, RO60, SPRED2, SMR3A,
ALDH7A1, MARCKS, IRAK1, MBTPS1, IL36R, TMEM204, SMR3B, NUP62, KXD1, SETD5, BCKDK, PLCL1, NCOR2, PRSS12, TRAF1, TNFRSF4, SAV1, RFTN1, RET, ARSJ, IPO9, FLT1, RGS5, SH3BGRL, GEMIN8,
NR2F1, KIF16B, UBE2K, PDGFB, CTBP1, SIN3B, CYP17A1, AGFG2, ADAMTS3, SLC2A3, RAB17, PMVK, DRAM1, SHB, CCDC91, SCMH1, ARHGAP12, OXTR, CHSY1, KHDRBS3, KCNQ1, DENND2B, NUP210, TAF9, CYP11B1,
MACF1, FAM193B, TCP10L3, ESRRG, GPHN, HADHB, SMCO4, CYP21A2, FMR1, FERMT2, NFIC, NAV2, AZIN1, ARMCX3, PGGHG, ARAP3, AVIL, PKM, TGM4, GGA2, MED12, APBA3, EPO, FAM13A, JRKL,
KCNK3, PVR, TAGLN2, ALG13, HNRNPA3, ZNF146, KCNA4, LIMS1, ZC3H7A, CA9, VWA1, PHLDA1, FANCL, VEGFA, N4BP3, TSEN2, MAN1C1, FOXN3, SPTBN2, AGPS, METTL25B, RAN, CHORDC1, WWC1, AKAP8,
PXDN, RPL6, PYGL, ECE1, DLG5, NETO2, NEIL1, RMND1, IL36G, IKBKB, EIF4EBP1, GJA1, DOCK6, MYH9, ANO1, ZMIZ1, AKT3, INHBB, RGCC, FN1, FLCN, TEX13A, NR4A2, TMEM63A, GOLPH3,
POLR3E, LYPLA1, ANGPT2, FOXP3, NEAT1, SYNPO, CST5, CNN3, EEA1, OR7A10, TOR4A, MCFD2, CFDP1, TNFAIP2, P2RX4, PRKCA, LAMA3, AQP6, SLC35F2, GAL3ST1, POLR3D, ARF6, CLDN18, ZNF639, ATRN,
ARID5B, IGF1R, CD34, LYRM1, MICALL1, ZEB1, KCNN4, ZFR, LIMCH1

Decreased expression (234):
CDC45, SERTAD3, CD8A, KLRD1, CAB39, ATP5IF1, NDUFB8, ATP5MF, IDE, GZMB, FAU, PRUNE1, GZMH, CEP76, PSMB9, POLQ, FUCA1, KLRK1, PPM1H, RAE1, NDUFS3, MYCL, STAMBP, NCAPH, CCN6,
CCR2, SLC5A6, CD8B, CCR5, SLC35A1, AOAH, H2BC21, PRKCB, JAK2, PCDHB8, PPP1R7, VCPIP1, CHST12, NUDT1, ABHD5, CD2, CHIA, NDST4, NEB, PIK3R4, LIM2, GNLY, ARSB, ADPGK, NUP155,
ZBTB14, ST3GAL5, AGO4, HOXC5, REG3A, ASF1B, TARP, CCN5, PEX13, COX17, CENPM, TFDP2, GPNMB, FKBPL, NAT1, BSCL2, ATP5MG, IFT25, DPT, GRHPR, HBBP1, RTF2, SLC25A20, PTPN22, MYL1,
UBE4B, HLA-DOB, TMEM62, CDC25A, HERC5, CD1C, CNNM4, NELL2, PTGDR, DCTN3, KLRF1, ATP7B, ESD, EPHA7, THYN1, ZNF24, OMD, CEP55, TIMM22, ACP5, LANCL1, CDC40, MAP3K7, NPL, PHTF1,
ADRB2, NEIL3, TBC1D30, OR7E24, ASTE1, CYP1A1, RPA2, CXCR2, AKAP5, CABYR, MICB, INCENP, ABCC5, CRTAM, PSME1, SPAG5, FCER1A, MMP3, CLEC4A, TM9SF2, SECTM1, HJURP, SNRNP25, MYL2, CKM,
CASP1, NCAPD3, CBFA2T3, RMDN3, FOXA1, BUD23, CISD1, NENF, ECE2, SELP, DNA2, ORC5, GRAP2, REG1B, SLC25A38, NEO1, HEXA, HBQ1, DLX2, HBZ, H1-2, PPP2R5D, DIDO1, MPIG6B, CTNNBIP1,
PPP2R2D, GALNS, PEX11B, MEOX1, KIR3DL1, GLO1, GMDS, ACOX1, IGSF6, IQCB1, MMP1, KIFC1, FRK, HERC4, KIR2DS4, PSMD1, NEMP1, KLRG1, NPRL2, ELOB, SPIB, PARD6B, POU3F1, SHQ1, PSMC1,
STAT4, SPC25, CYB561D2, AURKB, SNX6, GCNT1, SRF, NCR1, HHLA2, PARP11, EGFL6, DRC11, MCTP2, CLEC10A, CSRP3, THBS4, LRRC15, BORA, MB, S100P, COMP, POLB, GAN, EXO1, CD244,
IFNG, COQ8A, CDC6, GZMA, PBRM1, SAXO6, SIGLEC7, HDAC1, ZMIZ2, STIMATE, POLR2G, AKAP7, ANKRD2, POP4, ATP5F1A, CCDC88C, LBR, HOXC4, ENPP1, SETD2, SUPT4H1, CD160, SPAG11B, MYOM2, CCNF,
TLR8, ENPP4, STEAP1, IFI35, BCL2L14, ATOX1, SPATA2, BCL11B, IDO1

Gene set: BRD-K31778201
